NRAS
Homo sapiens, Harmonizome dataset LINCS L1000 CMAP CRISPR Knockout Consensus Signatures

neuroblastoma RAS viral (v-ras) oncogene homolog. This is an N-ras oncogene encoding a membrane protein that shuttles between the Golgi apparatus and the plasma membrane. This shuttling is regulated through palmitoylation and depalmitoylation by the ZDHHC9-GOLGA7 complex. The encoded protein, which has intrinsic GTPase activity, is activated by a guanine nucleotide-exchange factor and inactivated by a GTPase activating protein. Mutations in this gene have been associated with somatic rectal cancer, follicular thyroid cancer, autoimmune lymphoproliferative syndrome, Noonan syndrome, and juvenile myelomonocytic leukemia. [provided by RefSeq, Jun 2011] (NCBI Entrez Gene Database, 4893)

Link: https://ncbi.nlm.nih.gov/gene/4893
Set type: gene perturbation
Association: gene-gene associations by differential expression of gene A following perturbation of gene B
Measurement: gene expression by L1000 assay

Increased expression (249):
DNAJA3 AKAP8 HS2ST1 FABP4 XPO7 SPRED2 CXCL14 CA2 CXCL9 TMSB15A FSTL1 CD40 TFPI2 TIMP3 DNMT3A THY1 CD200 CPE EIF2S3 NEAT1 COL3A1 GJA1 CADM1 SLC20A1 OLFM1
ARNT2 EDNRB CHEK2 TENT4A KRT17 AQP1 ORC1 LCP1 PDGFD BEX3 RRS1 ATP6V1D HIC2 ADGRL2 CCL19 GCH1 CHN1 CXCL10 NUSAP1 EGLN3 CXCR4 RGS13 COL15A1 SOCS1 RFTN1
MAGEA3 VCAM1 NID1 BTG3 TYRP1 NPTX1 CNN3 NFATC3 KRT14 IMPA2 RBBP8 PTGER3 IGFBP5 S100A2 SDC2 FGG LAMP3 TFPI HOPX CD36 GAL DCLK1 SCGB1D2 IDO1 NEFM
PAFAH1B1 TXNDC9 FGFR2 GPC3 PRAME HNMT PDE2A CDC20 MELK CDC7 ZNF512B TMEM204 NARS2 L1TD1 WDR7 AQP3 ASAP1 LRRC40 TSPAN4 ADARB1 GNG11 PRDX2 MMP2 CYP26B1 HAL
PTPRM IL17RB GOLGA8A ACADM TUBB2B FHL1 OXA1L POSTN PDE10A MLLT10 C4BPA SHC1 DMD CCL18 COL4A3 LUM ACTA2 KRT1 EZR DAP CCNC SPARCL1 HEY1 TNS3 MAN2A1
TXLNA ARHGEF40 CRH TIMM17B FOXN3 CHMP7 BCAT1 PHKA2 SFTPA2 SEPTIN10 LRRC17 METTL3 CHGB GSE1 RRM2 ADIPOR2 FLT1 ENPP2 HSPA4 PXMP2 SFTPC PCGF3 AURKB INHBB CCL17
CCL13 UBE2E3 KARS1 LY6E GSTT1 DPYD PAPOLG PFAS AUH IL27RA CACNA2D2 CRABP1 CYB5A TUSC3 MKNK2 ZNF804A PLSCR3 FGB PAXBP1 SERPINI1 TIA1 IFI44 POGLUT2 CX3CL1 BRD4
FGFR1 PTH2R PCOLCE MMP11 FNDC3A PRKD3 SFTPB TSPAN12 LMO2 SCGB2A2 NCALD CXCL12 MYBL1 BCAR3 C1orf115 PPARGC1A KIF18B ADM TFRC TRHDE GOT1 PUDP FZD5 ACTG2 RTN2
SLC39A6 COL6A1 JPT2 FASN SLC6A8 LTB POU5F1P3 EML4 BTBD3 FOXG1 SERHL2 LIMS1 FASTKD3 SLC39A14 SNX7 TACC3 REV1 CD93 EGFL6 DPP4 TAGLN HACD2 ESPL1 PLCB1 DONSON
EIF2S1 LRP2 SMCHD1 SMYD2 SLC47A1 NETO2 FBL MCCC2 ADAMTS3 INA RASGRP3 SELENOP A2M HYAL1 POLR3K RACGAP1 TSPAN9 CHSY1 APOH MRPL19 RAPSN KPNB1 ACKR1 PSMA3

Decreased expression (250):
LCN2, FIS1, BMP4, S100P, RRAGA, GPRC5A, TCN1, METRN, OLFM4, CXCL8, EFNB2, ANXA3, LTF, IGLL1, CD9, CXCL1, AOC1, TSPAN8, CYBB, BHLHE41, CYP1B1, FAM171A1, CST7, SSBP2, S100A12,
AREG, TSPAN1, ALDH1A1, MSLN, TM9SF3, ALDH3A1, PLK2, RNASE1, BIK, S100A11, LGALS13, GLIPR1, CLC, GATA6, JMJD6, TNFSF10, GPX2, TARP, RARRES1, CD14, FPR1, AK1, S100A9, FCER1G, ALDH2,
ZBTB38, MS4A3, CYBA, WFDC2, CYP1A1, CFB, SLC12A2, MLF1, KANK1, SNCA, MBL2, PRG2, ELF3, KLK10, KLK6, MAGED1, BPI, PADI2, SFRP4, KLK11, TSPO, GALNT3, FCN1, NPC2, AGR2,
DPEP1, NCF4, AHNAK2, OPHN1, CCNA1, SMARCA2, CXCL3, ITGB4, ZKSCAN1, TOB1, SORBS2, TPD52L1, BLNK, F3, ARPC1B, ALOX5AP, IL2RG, LAPTM5, FCGBP, THBS1, CEACAM6, SLPI, SAT1, HLA-DQA1, MYB,
IGFBP2, PTPRD, SPAG1, HSPA2, KRT19, SLC7A7, ENPP4, TENT5C, TUBA1A, S100A8, APOD, C5AR1, CAPG, F2RL1, PERP, KLRK1, EREG, RRAS, COBL, DEFA4, FCGR2A, TRIM16, RHOC, TFF1, LGALS4,
RNF43, VPREB1, SLC5A6, CASP10, CNTN1, JCHAIN, IRS2, SLC44A4, SLC39A4, PLEKHB1, CTSB, GALC, ITGB3, TRIP6, PHLDA2, NAV3, TNFAIP3, TPPP3, REG3A, AFF1, GPR183, CKS2, KRT20, BAMBI, ASAP2,
TSC22D1, MYOF, DHRS3, IER5, ARL6IP5, PRUNE2, DDX11, ERAP2, SERPINE2, SCPEP1, CES1, VAV3, TMOD1, EPCAM, CETN2, LGALS3BP, FAM107A, HTRA1, LEF1, VAMP8, MDK, IPO13, OPN3, SLC16A4, DNAJB4,
GLCE, PLBD1, PDCD4, BTG2, SRPX2, TNIK, REG1A, CCL20, SPON1, SCD5, CTBP2, ENC1, CTSD, ATP10B, EHF, CHP1, MISP, CDH17, ITGAM, SYBU, DPYSL2, PLAUR, ME1, DIXDC1, RGS1,
WASHC4, MYO6, SLC67A1, NQO1, CTNNB1, AUTS2, DUOX2, RNASET2, MAFB, LTBP2, LXN, FXYD3, PYCARD, TYROBP, KAZN, S100A6, GAS6, PMP2, TXNIP, NMRK1, FOXJ1, IL7R, ALCAM, TST, STK26,
PMEPA1, AZGP1, ZSCAN18, CCNO, HEPH, WASHC3, CTSW, STEAP1, C3AR1, TMEM231, PDZK1IP1, AMPD3, ZBTB18, KIF5B, OPTN, RAP2B, NT5E, SERPINA3, MVP, TMC5, VSIG4, CRYAB, DNAJC6, CLEC11A, MZB1
